Organism: Homo sapiens
Source: Enrichr library LINCS L1000 Chem Pert
Set type: genes differentially expressed after treatment with a drug or compound
Resource: https://clue.io/

Up-regulated or higher (65):
- AKAP8L (A-kinase anchoring protein 8 like)
- PSMD9 (proteasome 26S subunit, non-ATPase 9)
- BAHCC1 (BAH domain and coiled-coil containing 1)
- GTF2E2 (general transcription factor IIE subunit 2)
- ATP5MJ (ATP synthase membrane subunit j)
- AK2 (adenylate kinase 2)
- BCL6 (BCL6 transcription repressor)
- CHIC2 (cysteine rich hydrophobic domain 2)
- FGA (fibrinogen alpha chain)
- MOG (myelin oligodendrocyte glycoprotein)
- DTL (denticleless E3 ubiquitin protein ligase adapter)
- RAC2 (Rac family small GTPase 2)
- PROS1 (protein S)
- LOXL1 (lysyl oxidase like 1)
- ATP2B1 (ATPase plasma membrane Ca2+ transporting 1)
- HSPH1 (heat shock protein family H (Hsp110) member 1)
- SLC5A6 (solute carrier family 5 member 6)
- HLTF (helicase like transcription factor)
- ANKRD12 (ankyrin repeat domain 12)
- BRCA2 (BRCA2 DNA repair associated)
- PKIG (cAMP-dependent protein kinase inhibitor gamma)
- ERAP1 (endoplasmic reticulum aminopeptidase 1)
- GOLGA2 (golgin A2)
- GAR1 (GAR1 ribonucleoprotein)
- GAS2 (growth arrest specific 2)
- B3GALT1 (beta-1,3-galactosyltransferase 1)
- CD81 (CD81 molecule)
- BCAT1 (branched chain amino acid transaminase 1)
- ALDOB (aldolase, fructose-bisphosphate B)
- FDFT1 (farnesyl-diphosphate farnesyltransferase 1)
- CSNK2A1 (casein kinase 2 alpha 1)
- CASKIN2 (CASK interacting protein 2)
- ERLIN1 (ER lipid raft associated 1)
- HDAC6 (histone deacetylase 6)
- LILRA6 (leukocyte immunoglobulin like receptor A6)
- APEH (acylaminoacyl-peptide hydrolase)
- BNC2 (basonuclin zinc finger protein 2)
- AAK1 (AP2 associated kinase 1)
- CD40 (CD40 molecule)
- CEP97 (centrosomal protein 97)
- TERF2IP (TERF2 interacting protein)
- CLN5 (CLN5 lysosomal BMP synthase)
- ADCY2 (adenylate cyclase 2)
- CDHR1 (cadherin related family member 1)
- CTF1 (cardiotrophin 1)
- ARHGAP25 (Rho GTPase activating protein 25)
- HOMER2 (homer scaffold protein 2)
- CGGBP1 (CGG triplet repeat binding protein 1)
- CA14 (carbonic anhydrase 14)
- PHGDH (phosphoglycerate dehydrogenase)
- ABAT (4-aminobutyrate aminotransferase)
- HLF (HLF transcription factor, PAR bZIP family member)
- DNTTIP2 (deoxynucleotidyltransferase terminal interacting protein 2)
- CASP6 (caspase 6)
- CACNA1I (calcium voltage-gated channel subunit alpha1 I)
- USP14 (ubiquitin specific peptidase 14)
- EP300 (EP300 lysine acetyltransferase)
- CA4 (carbonic anhydrase 4)
- SYNGR3 (synaptogyrin 3)
- ABCA1 (ATP binding cassette subfamily A member 1)
- TNFRSF11B (TNF receptor superfamily member 11b)
- PTK2B (protein tyrosine kinase 2 beta)
- AFF1 (ALF transcription elongation factor 1)
- CLN3 (CLN3 lysosomal/endosomal transmembrane protein, battenin)
- ERGIC3 (ERGIC and golgi 3)

Down-regulated or lower (34):
- KRT10 (keratin 10)
- FEZ2 (fasciculation and elongation protein zeta 2)
- MTCL1 (microtubule crosslinking factor 1)
- NR4A3 (nuclear receptor subfamily 4 group A member 3)
- ASS1 (argininosuccinate synthase 1)
- APC2 (APC regulator of Wnt signaling pathway 2)
- GNL3L (G protein nucleolar 3 like)
- CCNC (cyclin C)
- KCNJ5 (potassium inwardly rectifying channel subfamily J member 5)
- HAVCR1 (hepatitis A virus cellular receptor 1)
- ARSD (arylsulfatase D)
- ZNF10 (zinc finger protein 10)
- CLK4 (CDC like kinase 4)
- APMAP (adipocyte plasma membrane associated protein)
- DECR2 (2,4-dienoyl-CoA reductase 2)
- CCDC40 (coiled-coil domain 40 molecular ruler complex subunit)
- CCDC33 (coiled-coil domain containing 33)
- GINS2 (GINS complex subunit 2)
- CDC14B (cell division cycle 14B)
- LINC00574 (long independently transcribed non-coding RNA 574)
- WSB2 (WD repeat and SOCS box containing 2)
- CLEC11A (C-type lectin domain containing 11A)
- H4C6 (H4 clustered histone 6)
- TMEM230 (transmembrane protein 230)
- NR2E3 (nuclear receptor subfamily 2 group E member 3)
- DTNA (dystrobrevin alpha)
- AKAP13 (A-kinase anchoring protein 13)
- DPT (dermatopontin)
- RNPS1 (RNA binding protein with serine rich domain 1)
- DCP1A (decapping mRNA 1A)
- ENPP1 (ectonucleotide pyrophosphatase/phosphodiesterase 1)
- GCLC (glutamate-cysteine ligase catalytic subunit)
- DUSP7 (dual specificity phosphatase 7)
- PKLR (pyruvate kinase L/R)

Gene set: CPC008 HEPG2 6H-thiophene-2-carboxylic acid benzothiazol-2-ylamide mls-0446110.0001-10.0
